Perturbed factor: Otx2 (DataSet_11_097)
Organism: Mus musculus
Source: KnockTF
Method: differential expression after knockdown or knockout of a transcription factor or cofactor; direction is not given

Most changed genes, in the source's order (500):
Rdh12, Pde6b, Gucy2e, Nr2e3, Slc17a7, AI847159, Kcnj14, Cabp4, Nxnl2, Cabp5, Aipl1, Tulp1, Fscn2, Pcp2, Lrit1, Lrit2, Opn1mw, Cnga1, Crx, Cngb1, Slc24a1, Mpp4, Rp1l1, Pde6g, Gabrr1,
Rom1, Guca1b, Kcne2, A930003A15Rik, Pde6a, Rgs9bp, Samd11, Nrl, Gsg1, Impg1, Rbp3, Ppm1n, Gngt1, Mak, Rho, Grk1, Igfbpl1, Samd7, Rs1, Prph2, Gnat1, Cdhr1, Fabp12, Lmcd1, Drd4,
Rcvrn, Abca4, Ankrd33, Rp1, Bhlhe23, Guca1a, Rd3, Slc1a7, Rtbdn, Nt5e, Vtn, Ppef2, Slco4a1, Gnb3, Cplx4, Opn1sw, Egflam, Rpgrip1, Cabp2, Otop3, Vsx1, Cacna2d4, Susd3, Cst7, Gpr50,
Rag1, Reep6, Clmb, Pde6h, Aqp1, Meig1, Ankrd33b, Pitpnm3, Nxnl1, Dlx1, Gnat2, Klhl35, Gng13, Scgn, Ier3, Lrtm1, Asic3, Pde6c, Fam89a, Podxl, Sag, Hsbp1l1, Gabrr2, BB283400, Cacna1f,
Barhl1, Fabp7, Tnfaip3, Kcnv2, Ppara, Pdc, Spp1, Tdrd7, Col12a1, Sebox, Lhx4, Tasl2, Esrrb, Kcng4, Ppargc1b, Gpr34, Wdr31, Arr3, Nrn1l, Unc119, Otor, Rhpn1, Abhd14b, Hspb6, Aldoart1,
Cyth4, Slc24a4, Aldh1a2, Plcd3, Ca3, Olig1, Nfix, Llgl2, Cckbr, Klc3, Ccdc126, Fcrl2, Neurod6, Pex5l, Rnf207, Wdr17, Pla2r1, Osbp2, Mpeg1, Gckr, Cldn7, Gpr152, C030013G03Rik, Kcnb1, Fam161a,
Olig3, Plk5, Ebpl, Prdm1, Fam3b, Icmt, Lyve1, Gpr149, Ces1f, Nog, Itgax, Gm8369, Cdh19, Hs3st3b1, C1qc, Zfp385b, Nfib, Cds1, Col17a1, Stom, Nckap5, C1qa, Necab1, Cdr2, Scarf1,
Sec14l2, Rgs13, Akr1c13, Zfp423, Gem, Apobec2, Ptp4a3, Slc22a30, Pla2g7, Csf3r, Myo7a, Prss28, Otx2os1, Saxo6, Pdzrn3, A630012P03Rik, Dlx2, Gsdmd, Serinc4, Lhx1, Apoc1, Myf5, Tbc1d8, Tyrobp, Alpl,
Cstad, Lyz2, Krtap16-1, Plekha2, Lgr5, Stx3, Nat1, Frmpd1, Ltk, Ripk4, Ifna5, Ccl3, Glra2, Snx20, Cts7, P2ry1, Gdpd2, A830018L16Rik, Lyz1, 1700111N16Rik, Ppp1r42, Klkb1, Lhx3, Pde8b, Ptger3,
Ca1, Fshb, C3ar1, Mc1r, Cd68, Grtp1, Krt18, Ipcef1, Pdyn, Adamts3, Prom1, Srpx2, Dcx, Pon3, Nhlh2, Nhlh1, Grik2, Usp9y, Vax2os, 4930447N08Rik, 2810404M03Rik, Ccr8, Or52a5, Slc15a3, Sntg2,
Hcn1, Ddx43, Slc1a2, Dynlrb2, Mgl2, Doc2b, Aif1, Tcstv3, C2cd2l, Cacna1s, Tmem212, Gzmm, Klhl18, Nrtn, Fpr-rs3, Jag1, Abca1, Rtn4rl2, Tmem150b, Synpo2, Txk, Prob1, Cacnb2, Myo1f, Insc,
Mfap4, Cfap263, Dsg1b, Cntn2, Fmn1, Morc1, Smco3, 1810006J02Rik, Zfpm2, Neurod1, Sele, Eml3, Bbs5, 4933436H12Rik, Ankrd44, Tceal7, Hs3st3a1, Tgm6, Lrrc52, Tcp11, Reg3a, Sned1, Rgs20, Ier5, Shb,
Alox5ap, Gm16551, Arid3b, Fam53b, Gcnt7, Gzmb, Egfl6, Nt5c1b, Pard6b, Bbs9, Rasgrf2, Ldhc, Otx2, Impdh1, Akna, Polg2, Krt35, Cnih3, Tnnt1, Chn2, Tmem51, Fndc5, Spaca7b, Riiad1, C1qb,
Ca8, Nlrp10, Fcer1g, Smcp, Cpt1a, Pbsn, Krtcap3, Calca, Mup3, Clec7a, Socs2, Aard, Gsta3, Ppm1j, Ccdc146, Il2rb, Cylc2, A930018P22Rik, Gm1965, Pygm, Il20rb, Serpina6, Vpreb1a, Gas2l2, Efcab3,
Rasd1, Dct, Crct1, Rnase4, Galnt4, Myc, Gm6225, Trnp1, 9530002B09Rik, Slc30a10, Fyco1, Gbp6, Prg4, Cacna1c, Mylk, Uckl1, Mog, St6galnac2, Adam24, Nrp2, Olfml1, Kcna2, Col9a2, Gpat2, Tcf4,
5330439B14Rik, Lrrc2, 8030442B05Rik, Krtap6-7, 2810047C21Rik1, Cdk2ap2, Zdhhc5, Sult1b1, Crocc, P2ry6, Iqcg, Ushbp1, Adrb1, Tfap2c, Lrp4, Kank1, Foxn2, Ptpn21, Slc6a20a, Guk1, Gm4850, Sh3bp2, Slfn3, Ugt2a3, Itgb2,
Ybx3, Strip2, Btk, Pias3, Pnpla3, Isl1, Cd3d, Pycr1, Nova1, Vegfc, Rab32, Tle6, Cebpa, Coxfa4l3, Ripply2, Chrna3, Mx1, Clec5a, 4930517E11Rik, Sh3kbp1, Prl3b1, Bhlhe41, Elavl2, 6530402F18Rik, Tdpoz1,
Gulo, Fcgr3, Zfp541, Fam78a, Spinkl, Aqp5, Sall3, Zfp804a, Rhox6, Arhgap20, Calml4, Hsd17b11, Adtrp, Spaca7, Thsd4, 8430437L04Rik, Glce, Slc25a33, Tex15, Ctsk, Il2, Pot1b, Ctsr, Abhd16b, Pxdn,
Syn3, Pacrg, St3gal1, Adam32, Cx3cr1, Dhtkd1, Gabrq, Hspa1a, Fabp2, Rasl11a, Gm4792, Lmo1, Bmp6, Otud7b, Cntnap4, Cyp1a2, Myom1, Apoe, Agpat3, Pde8a, Fut9, Serpina5, Prss30, C1qtnf3, A630023A22Rik,
Vmn1r51, Agr2, Ptn, Glt28d2, Ctrl, Gimap9, Sncaip, Pm20d1, Hcls1, Hmx1, Klhl41, Hoxd12, Figla, Tbx21, Shroom3, Blnk, Ppp1r17, Arl6, Opcml, Nphp4, Ear3, 4930453L07Rik, Ndrg1, H2-Q2, Syt16
